# NR2F6 knockdown 96h A375

Organism: Homo sapiens
Source: Enrichr library L1000 Kinase and GPCR Perturbations
Set type: genes differentially expressed after knockdown, knockout, mutation or overexpression of the named gene
Resource: https://clue.io/

Up-regulated or higher (300):
KLF17P1, PGAM2, PCDHGA11, LHX5, MUSK, B9D1, SLC7A2, MTHFSD, EPN3, BMP15, HNF1A, MDM2, ZMAT5, SNAP25, NRP2, ANKEF1, USP2, HOXB8, LAMA2, DISC1, SLC8A1, JMJD6, WNT6, BRME1, GPR21,
TPT1P8, FBXL18, RBMXL2, SYNPO2L, ZFR2, HTR1A, MYO7B, SQSTM1, MYH7, BTRC, VNN3P, DTNA, ACKR2, GAPDHS, FGF16, TRAPPC3, BBLN, AAK1, S100A6, FAM90A1, ADAM30, PACC1, PDZD7, PCSK6, ATP1B4,
ERICH1, SYT12, MGAT3, SIGLEC8, PSG7, ARHGDIG, CACNA1C, RSU1, SGCD, GPATCH3, LY6G6E, PLEKHA8P1, CTAGE11P, ARMH3, BMP8A, ADRA1D, CHRD, ARHGAP1, ARFGEF2, DNAJB12, PLEKHH3, ABCD2, RPP38, MAFK, CACNB1,
UBR4, PDIA2, ADCYAP1R1, CNOT2, PGK2, ADO, CPNE6, MAPRE3, MSI1, TBX10, MAPK4, OBSCN, SHANK2, MSR1, VAV2, SAG, H4C7, CACNG1, MASP2, PIWIL2, ANKRD2, BOK, KDM8, DHX34, LOC100131825,
AZGP1P1, LINC02249, FNDC8, KLHL35, HIPK3, MYH6, MAG, SAMD4A, RNF113A, PTPN11, GPR25, PCDHB8, SERPINA1, MLYCD, CCAR2, SARDH, ATXN7L1, RYR2, ACHE, MTAP, TNXB, CDK2, ENTPD7, CYB561, ALOXE3,
SLC14A2, ITGB1, DRD3, PSMD5, SHANK1, CCDC82, VWA7, AVPR1A, SH2D3A, CBX2, CPLX2, TIMM17A, RNF6, SLC12A4, MTNR1A, GDNF, PRKCG, TREX2, FBXL8, EDA2R, PIK3C3, HSF1, KLK14, PTPRU, RPL3L,
PXN, MFAP3, ERO1A, FAM163A, DDB2, PPP1R37, CAB39L, RSL1D1, CREBBP, R3HCC1L, MYOZ2, FAM120A, TNFRSF10D, GUCY2F, ERC1, PPIAL4A, LDB3, LYZL6, GPR173, H2AC13, OR2H2, POLR1C, PCDHGA3, ZNF771, SSX5,
ZNF335, TIMM23, TBK1, JAK3, ATG5, PRDM11, SCIN, LDHB, NTRK1, PRDM16, JPH2, LILRP2, CMA1, B9D2, PHKG2, KCNK7, RAB4A, CRACDL, GOLGA8G, CNDP2, RRN3P1, TRPC2, PLA2G2E, VPS33A, KIAA1654,
ZNF79, KIF25-AS1, PRR5, THAP11, KCNC4, CAT, NEUROG3, P2RX6, KRT37, TACR3, NPHS1, SLC6A7, WNT1, ZC3H7B, SNIP1, RFX1, UBTD1, MTERF3, OR1F2P, SNTG2, NPHP1, AVPR1B, MMP20, LRIT1, PI4K2A,
PTPN1, ALX4, MTNR1B, PREPL, SLC25A42, SCARB1, CSF2, HRC, GNAT2, KCNC2, H2BC3, PLA2G15, RAB40AL, FCGR1A, FBXW10B, PPP1R3A, OR7C1, MIP, FOXE3, NTN3, PCDH1, ABT1, TSC22D3, LRRC3, HYDIN,
PFKFB2, GUCY2D, MEAK7, TEX15, H1-6, FFAR3, TBX5, RAB35, NAA10, ETV3, RNMT, CHRNE, KPLCE, PPP4R4, NEU2, UBR2, PLAAT2, BMP10, OPRD1, HUNK, CFAP46, H3C6, MYL3, PAX4, MAP1A,
CYP2A7P1, EPM2A, RBM34, RHBDL1, FGF23, SLC18A3, CACNA1G, WRNIP1, EMX1, TEDAR, FRS2, PCYT1A, ZNF205-AS1, PTPN21, PVT1, BEST1, MBNL2, MYCT1, TAF6L, CDX4, ARFIP2, MOCS3, SCLY, ICOSLG, SNX6

Down-regulated or lower (300):
AARS1, ABCD4, ACD, ACTG1, ADAM5, ADAMTS8, AGFG2, ANP32CP, APAF1, ARHGEF12, ARHGEF2, ATMIN, ATP2B3, ATXN3, AUNIP, AURKA, AURKB, BICRA, BIRC5, BTBD7, BTN2A3P, BUB1, C3orf36, CACNB4, CCDC144A,
CCDC15, CCDC177, CCHCR1, CCNA2, CCNB1, CCNB2, CCNT2, CDC20, CDC25C, CDCA4, CDCA8, CDK1, CDK5R1, CDY1, CENPF, CENPO, CEP131, CEP43, CER1, CERK, CFTR, CHD2, CHMP4A, CHRNB4, CIITA,
CINP, CLOCK, CNKSR2, CNOT9, CNTNAP3B, COMMD4, CRHR2, DCC, DCLK2, DELEC1, DGCR11, DGCR5, DIAPH3, DKFZP434C153, DLD, DLGAP2, DLGAP5, DMC1, DNPEP, DOP1A, DTNB, E2F1, ECH1, EFCAB11, ELOA2,
ELP6, ENOX2, EPHB2, EZH1, FAAP100, FAM182B, FANCC, FGD1, FMO6P, FOSL1, FOXC2, FRS3, FSHR, FSTL4, FZR1, GABRR1, GAPDH, GCM2, GFOD2, GMEB1, GNL3LP1, GON4L, GPATCH1, GPATCH4, GPR32,
GPR50, GSTT4, GTSE1, HACL2, HAUS5, HDAC2, HDAC6, HECW1, HERC3, HEXA-AS1, HGH1, HJURP, HMGN2, HNRNPA3P1, HOXA2, HROB, HTR4, IBTK, ICE2, IFNA2, IGH, IGHMBP2, ING2, ITGAE, JPH3,
KAT6B, KHDRBS1, KIAA0087, KIF11, KIF15, KIF2C, KIF4A, KIFC1, KLHL22, KLHL25, KNOP1, KRTAP9-9, LCOR, LINC00588, LOC100130741, LOC100131298, LOC100272228, LOC220077, LOC57399, LPAL2, LRRC14, LRRC37BP1, LRRC75B, MAGEB4, MAGEC3,
MAPK8, MBD2, MED12, MED16, MKRN3, MLL4, MRPL12, MTCL2, MTRF1L, MYH14, NACA2, NCAPG2, NCAPH, NCOA3, NDST2, NECTIN1, NFYB, NMT1, NPRL3, NR2F6, NSD1, NUCB2, NUDT7, NUP54, NUP85,
ONECUT1, OR10J1, OR2W1, OR3A1, PAK4, PAK5, PAPOLB, PBRM1, PCDHB17P, PCDHGB6, PCNA, PDE6A, PEX14, PIMREG, PKD2L2, PLK1, POLD3, POLG, POU6F1, PPEF2, PPIA, PRMT2, PROP1, RAB11FIP3, RALA,
RARS2, RBM15B, RBMY2FP, RCC1L, RECQL5, REST, RGS7, RNF122, RNF17, RPA2, RPL18, RPL30, RPL7A, RPLP0, RPLP2, RPS12, RPS13, RPS14, RPS23, RPS24, RPS4X, RPS6, RPSA, RREB1, SEMA7A,
SHPK, SLC18A1, SLC25A10, SLC35A3, SLC6A5, SLC9A3, SMARCA4, SMC3, SMC4, SOX1, SOX2, SPACA1, SPAM1, SPATA1, SPATA6L, SPICE1, SPO11, ST6GALNAC2, STUB1, SUV39H1, TAB1, TAF4, TARBP2, TAS2R14, TAS2R7,
TBR1, TCP10L, TESPA1, TIGD6, TIMELESS, TMEM209, TMEM39B, TRAF2, TRAIP, TRBV10-2, TRMT44, TROAP, TRPC3, TSR3, TTC31, TTK, TXLNA, U2AF2, UBC, UBE2C, UBN1, UBOX5, USH2A, USP22, USP49,
VENTXP1, VN1R1, WRAP53, XIAP, YLPM1, ZBTB14, ZFP64, ZMYM3, ZNF142, ZNF223, ZNF234, ZNF235, ZNF236, ZNF287, ZNF345, ZNF41, ZNF440, ZNF442, ZNF443, ZNF609, ZNF682, ZNF783, ZNF813, ZNF814, ZNF821
